Organism: Homo sapiens
Source: Enrichr library LINCS L1000 Chem Pert
Set type: genes differentially expressed after treatment with a drug or compound
Resource: https://clue.io/

Up-regulated or higher (53):
ABCA5, ALDOB, AOX1, BTN2A2, CALCRL, CALM3, CAPRIN1, CDC40, CDHR1, CDK5R1, CLTA, CNOT8, DICER1, ELAC2, ERLIN1, ESR1, FOXC2, HDC, HLTF, HSP90B1, HSPH1, IGHM, ITGB4, KCNJ12, KIF5C,
LHCGR, LSM14A, LYRM1, MAGEB2, MELK, NCK2, NHLRC2, NR0B1, NR0B2, PIGH, PLXNA1, POLB, POLR1HASP, PTK2B, RPL18, SOX11, SSTR3, XPNPEP2, ZNF586, ZNF839, ZNF84, ZNF93, ZNHIT1, ZNRF4, ZP2,
ZPBP, ZRSR2, ZSCAN12

Down-regulated or lower (46):
ADCK2, ADH5, AGPAT1, AK2, ALDH4A1, AOX1, APMAP, APOC4, ASCL1, ASGR2, ASMT, ATF5, ATP6V1D, ATP8B2, ATXN2L, AURKA, BNC2, CAPRIN2, CARTPT, CD3E, CDC14B, CLEC1B, CLN5, CNOT4, COPB2,
DCAF11, DCAF6, DIO1, ELK1, FGA, FLT1, GNL3L, HIF3A, HLA-DMA, HLA-DRA, IDH2, ILK, LEPR, LINC01565, MIF, NAV2, NMT1, PTPRO, SYNE2, TMEM230, ZNF148

Set: CPC013 HCC515 6H-BRD-K06765193-10.0
